Gene list: Nadph Oxidase Lc3-Associated Phagocytosis GSE141931 1
Species: Mus musculus
Database: Enrichr library RNAseq Automatic GEO Signatures Mouse
Study: GSE141931
Set type: genes differentially expressed between conditions of a GEO RNA-seq study

Up-regulated or higher (250):
9930111J21Rik1, A1cf, Abcc1, Acod1, Acot9, Adam17, Agpat4, Apaf1, Apobec3, Arhgap31, Arhgef3, Arid5a, Arid5b, Bambi-ps1, BC023105, Birc2, Birc3, C3, Ca13, Casp4, Ccdc86, Ccl2, Ccl3, Ccl4, Ccl7,
Ccnj, Ccnl1, Ccrl2, Cd274, Cd40, Cd69, Cd82, Cd83, Cebpb, Cflar, Chst7, Cited2, Clec4e, Cmpk2, Csf1, Csrnp1, Cxcl1, Cxcl10, Cxcl16, Cxcl2, Daxx, Dcp2, Dll1, Dnaja2, Dtx3l,
Dusp16, Ednrb, Ehd1, Esd, Etnk1, Ezr, Fam241a, Fam53c, Fas, Fnbp1l, Gadd45b, Gbp2, Gbp3, Gbp5, Gbp7, Gdpd1, Gem, Gk, Gm12250, Gm21748, GM21860, Gpr84, Gsap, Gvin-ps4, Gvin1,
Gvin4, H2-K2, H2-T10, H3f3b, Helz2, Hif1a, Hivep2, Hivep3, Icam1, Ifi203, Ifi47, Ifih1, Ifit1, Ifit1bl1, Ifit2, Ifit3, Ifit3b, Ifnb1, Ift57, Igsf6, Igtp, Ikbke, Il10, Il10ra, Il15,
Il1rn, Ints12, Irak2, Irf1, Irgm1, Irgm2, Itgb8, Jak2, Jarid2, Junb, Klf6, Lacc1, Lims1, Mafk, Map3k8, Mapkapk2, Marcksl1, Mob1b, Mob3b, Mocs1, Msantd3, Mtmr14, Mx1, Mx2, Mxd1,
N4bp1, Nampt, Nfkb2, Nfkbia, Nfkbib, Nfkbid, Nfkbie, Nfkbiz, Nlrp3, Nod2, Nt5c3, Nub1, Olr1, Orai2, Parp14, Parp9, Pde4b, Peli1, Phf11c, Pim1, Pip5k1a, Plek, Plpp3, Pou2f2, Ppfibp2,
Ppm1k, Ppp1r12b, Prdm1, Prdx1, Procr, Psmd10, Pstpip2, Ptgs2, Ptprj, Pttg1, Pus10, Rab11fip1, Ralgds, Rapgef2, Rel, Relb, Resf1, Rffl, Rhbdf2, Rigi, Rilpl2, Rassf4, Ripk2, Rnf19b, Rnf24,
Rps27a-ps2, Rsad2, Rtn2, Samd9l, Sap30, Sat1, Sertad3, Setdb2, Skil, Slc11a2, Slc2a6, Slc31a2, Slc49a4, Slc4a7, Slc7a11, Slfn2, Slfn3, Slfn8, Slfn9, Snx10, Socs3, Sod2, Spata13, Sqstm1, St3gal1,
Stx11, Susd6, Tagap, Tank, Tasl, Tasl2, Tasor2, Tent4a, Tent5a, Tet2, Tfec, Tgtp2, Themis2, Tifa, Tiparp, Tlr2, Tlr3, Tma16, Tmem140, Tnf, Tnfaip2, Tnfaip3, Tnfsf10, Tnfsf15, Tnip1,
Tnip3, Tor1aip2, Traf1, Trafd1, Trex1, Trim21, Trim56, Txnrd1, Usp18, Usp25, Vasp, Vcpip1, Whamm, Xaf1, Ythdf1, Zbtb5, Zc3h12a, Zc3h12c, Zc3hav1, Zcchc2, Zdhhc18, Zfand5, Zfp619, Zfp800, Zup1

Down-regulated or lower (250):
Hdac5 Ell Zfp715 Rab3il1 Brd3 Pla2g15 Amigo1 Pgp Tspyl4 Gpr146 E2f2 Mcm3 Cmtm4 Pald1 Ankrd9 Brca2 Sipa1 Arhgap39 Rassf2 Dnmbp Ophn1 Ntpcr C130050O18Rik Epb41l1 Zfp395
Sh3pxd2a Bbs12 Cracr2b Cd163 Aagab Ripor1 Gna12 Riox1 Cdk20 Erf Ldb1 AC149090.1 Mex3b Rfc2 Hs3st1 Ankrd10 Zfp398 Prr12 Pdik1l Ccne2 Ints7 Arl4c Pgap6 Plxna3 Nfam1
Itga6 Bin1 Zhx3 Rab40c E2f1 Mybl2 Gm5141 Wdhd1 Kmt5c Nsd2 Dtl Slc16a6 Trim47 Ccsap Dmwd Zfp362 Ndnf Slc45a4 Patz1 Hpgd Inpp5d Thbd Ung Slc37a2 Cdc25a
Tmem37 Mapk7 Tfeb Nup62 Slc38a12 Pwwp2b Zmynd19 Mcm2 Cdc6 Rab11fip5 Gm4631 Tor4a Cebpa Mef2a Hells Cd300lb Btbd6 Fance Ssbp4 Gemin4 Gsdme Nhlrc3 Msh6 Prmt2ip Wee1
Pold1 Zfp36l1 Smagp Aunip Tmppe Angptl4 Neurl1b Dgkz R3hdm1 Epas1 Gm17052 Nfatc1 Rcbtb2 Dusp7 Ggta1 Dok2 Pidd1 Fam78a Usp37 Lfng Tctn3 Arhgap45 Zfp740 Wwp1 Gm14391
Skp2 Sema6b Gpr34 Otulinl Mical2 Kctd2 Zfp282 Cdca7l Klhl3 Sbk1 Abl1 Bcl2 Reps2 Rasa3 Gtf2i Scamp5 Dscc1 Tgfbrap1 Arhgef39 Zbtb1 Irf2bp1 Zfp219 Gid4 Zfp703 Ing2
Tfap4 Gmnn Vsir Arhgap19 Bmyc Uhrf1 Nfatc2 Topbp1 Ticrr Dnmt1 Gm7694 Pxdc1 Adamts10 Slc26a11 Nek6 Trim65 AI467606 Mcm4 Daglb Gas6 Ppat Sox4 Gcnt1 Cdan1 Rap2a
Zfyve28 F8a Ppp1cc Xrcc6 Ppp1r3b Nemp2 Plekhg3 Klhl42 Hnrnpl Spred2 Mtmr10 Bag4 Mnt Itpripl1 Mast3 Tpcn2 BC030867 Slc66a2 Fbxo21 Lonrf3 Usp49 Chaf1a Dennd2c Lyl1 Tbl2
Tipin Agfg2 Sacs Zfp414 Hdgfl3 Zfp652 Cars2 Zcchc14 Ctc1 Rnf227 Tsc22d3 Mdc1 Zfp367 Rnf8 Msh2 Itpr3 Zc3h8 Adprs Trim27 Synj2 Dab2 Ap1s2 Cep250 Sulf2 Exo1
Syne3 Bend4 Pias3 9930012K11Rik Primpol Adcy3 Atad5 Zbtb14 Faap100 C5ar2 Etv5 Etaa1 Cdc7 Abcc3 Usp2 Wdr76 Rasa1 Gorasp1 Gpr183 Pycr3 Itgb5 Lbh Osbpl11 Cnr2 Fmnl1
